CB-31-UO16_0.01uM
Homo sapiens, Harmonizome dataset NIBR DRUG-seq U2OS MoA Box Gene Expression Profiles

Dose=0.01uM, JTC-801 free base, OPRL1 gene inhibitor;OPRM1 gene inhibitor targeting OPRL1, OPRM1 (Novartis, 5311340)

Link: https://pubchem.ncbi.nlm.nih.gov/compound/5311340
Set type: drug perturbation
Association: gene-drug perturbation associations by differential expression of gene following drug perturbation
Measurement: gene expression by RNA-seq

Increased expression (39):
- RPL18 (ribosomal protein L18)
- ATOX1 (antioxidant 1 copper chaperone)
- COX6B1 (cytochrome c oxidase subunit 6B1)
- TIMP1 (TIMP metallopeptidase inhibitor 1)
- RPS14 (ribosomal protein S14)
- S100A2 (S100 calcium binding protein A2)
- COX8A (cytochrome c oxidase subunit 8A)
- UBB (ubiquitin B)
- CST3 (cystatin C)
- RPS15 (ribosomal protein S15)
- MFAP2 (microfibril associated protein 2)
- KRT17 (keratin 17)
- GAPDH (glyceraldehyde-3-phosphate dehydrogenase)
- VPS28 (VPS28 subunit of ESCRT-I)
- HSD17B10 (hydroxysteroid 17-beta dehydrogenase 10)
- MZT2B (mitotic spindle organizing protein 2B)
- RPL37A (ribosomal protein L37a)
- FES (FES proto-oncogene, tyrosine kinase)
- NDUFA13 (NADH:ubiquinone oxidoreductase subunit A13)
- CCNI (cyclin I)
- UQCRC2 (ubiquinol-cytochrome c reductase core protein 2)
- NDUFA9 (NADH:ubiquinone oxidoreductase subunit A9)
- MVP (major vault protein)
- HDGF (heparin binding growth factor)
- RPL38 (ribosomal protein L38)
- RPS27 (ribosomal protein S27)
- TUFM (Tu translation elongation factor, mitochondrial)
- PAFAH1B3 (platelet activating factor acetylhydrolase 1b catalytic subunit 3)
- DDAH2 (DDAH family member 2, ADMA-independent)
- SNRPB (small nuclear ribonucleoprotein polypeptides B and B1)
- RPL35A (ribosomal protein L35a)
- OST4 (oligosaccharyltransferase complex subunit 4, non-catalytic)
- HSPB1 (heat shock protein family B (small) member 1)
- S100A9 (S100 calcium binding protein A9)
- CPNE1 (copine 1)
- LSM7 (LSM7 homolog, U6 small nuclear RNA and mRNA degradation associated)
- RPL28 (ribosomal protein L28)
- RABAC1 (Rab acceptor 1)
- EIF6 (eukaryotic translation initiation factor 6)

Decreased expression (48):
- RAN (RAN, member RAS oncogene family)
- SLC25A21 (solute carrier family 25 member 21)
- CDKN3 (cyclin dependent kinase inhibitor 3)
- RRM2 (ribonucleotide reductase regulatory subunit M2)
- MAGEA4 (MAGE family member A4)
- PUM2 (pumilio RNA binding family member 2)
- LSM1 (LSM1 homolog, mRNA degradation associated)
- GNAS (GNAS complex locus)
- FEM1B (fem-1 homolog B)
- LRRC37B (leucine rich repeat containing 37B)
- PCLAF (PCNA clamp associated factor)
- MTHFD2 (methylenetetrahydrofolate dehydrogenase (NADP+ dependent) 2, methenyltetrahydrofolate cyclohydrolase)
- EIF1 (eukaryotic translation initiation factor 1)
- CCNK (cyclin K)
- DENR (density regulated re-initiation and release factor)
- MAGEA1 (MAGE family member A1)
- ANP32A (acidic nuclear phosphoprotein 32 family member A)
- EXOSC3 (exosome component 3)
- GLO1 (glyoxalase I)
- COMMD7 (COMM domain containing 7)
- THOC3 (THO complex subunit 3)
- EEF1A1 (eukaryotic translation elongation factor 1 alpha 1)
- CCT6A (chaperonin containing TCP1 subunit 6A)
- NFKBIA (NFKB inhibitor alpha)
- GTF2H1 (general transcription factor IIH subunit 1)
- MAPK14 (mitogen-activated protein kinase 14)
- MCUR1 (mitochondrial calcium uniporter regulator 1)
- AURKA (aurora kinase A)
- DNAAF5 (dynein axonemal assembly factor 5)
- PNPT1 (polyribonucleotide nucleotidyltransferase 1)
- OGA (O-GlcNAcase)
- LSM14A (LSM14A mRNA processing body assembly factor)
- TBC1D14 (TBC1 domain family member 14)
- EI24 (EI24 autophagy associated transmembrane protein)
- MCM3 (minichromosome maintenance complex component 3)
- YBX3 (Y-box binding protein 3)
- FTSJ1 (FtsJ RNA 2'-O-methyltransferase 1)
- MFAP3L (microfibril associated protein 3 like)
- PHLDB2 (pleckstrin homology like domain family B member 2)
- RPS4X (ribosomal protein S4 X-linked)
- SLC25A5 (solute carrier family 25 member 5)
- EIF4G2 (eukaryotic translation initiation factor 4 gamma 2)
- MAP1LC3B (microtubule associated protein 1 light chain 3 beta)
- FAM111A (FAM111 trypsin like peptidase A)
- MSL1 (MSL complex subunit 1)
- TVP23C-CDRT4 (TVP23C-CDRT4 readthrough)
- KRIT1 (KRIT1 ankyrin repeat containing)
- MAGED1 (MAGE family member D1)
